# Cell-essential and growth restrictive genes in YUMM1.7

Organism: Mus musculus
Source: BioGRID ORCS
Library: Targeted CRISPRn library in CRISPR-StAR vector (Elling, 2024) (CRISPRn, knockout, Cas9)
Format: Pool, positive and negative selection
Genes scored: 538
Analysis: CRISPR-StAR–MAGeCK analysis pipeline
Hit criterion: Score.1 (Log2FC) < -1.5 OR Score.1 (Log2FC) > 1.0
Study: Uijttewaal ECH (2024), PMID 39681701

Hit genes show increased (positive log2fc) or decreased (negative log2fc) growth upon KO in vitro

Hits (19):
- Hspa5 (heat shock protein family A (Hsp70) member 5): Log2FC -3.54
- Tuba1b (tubulin, alpha 1B): Log2FC -2.92
- Pola1 (polymerase (DNA directed), alpha 1): Log2FC -2.37
- Taf1d (TATA-box binding protein associated factor, RNA polymerase I, D): Log2FC -2.2
- Aurka (aurora kinase A): Log2FC -2.15
- Atp2b1 (ATPase, Ca++ transporting, plasma membrane 1): Log2FC -2.02
- Gm20521: Log2FC -2
- Fxn (frataxin): Log2FC -1.98
- Lonp1 (lon peptidase 1, mitochondrial): Log2FC -1.82
- Psmb3 (proteasome (prosome, macropain) subunit, beta type 3): Log2FC -1.76
- Uba6 (ubiquitin-like modifier activating enzyme 6): Log2FC -1.53
- Nf2 (neurofibromin 2): Log2FC 1.02
- Hsp90ab1 (heat shock protein 90 alpha (cytosolic), class B member 1): Log2FC 1.23
- Inppl1 (inositol polyphosphate phosphatase-like 1): Log2FC 1.26
- Trip12 (thyroid hormone receptor interactor 12): Log2FC 2.28
- Cdkn1a (cyclin dependent kinase inhibitor 1A): Log2FC 2.53
- Ambra1 (autophagy/beclin 1 regulator 1): Log2FC 2.96
- Dyrk1a (dual-specificity tyrosine phosphorylation regulated kinase 1a): Log2FC 3.64
- Mapk1 (mitogen-activated protein kinase 1): Log2FC 4.87

Cells: YUMM1.7 (Melanoma Cell Line)
Setup: Timecourse, 14 Days
Phenotype: cell proliferation
